Gene set: BRD-K62983405
Species: Homo sapiens
Database: Harmonizome dataset LINCS L1000 CMAP Chemical Perturbation Consensus Signatures
Set type: small molecule perturbation
Association: gene-small molecule associations by differential expression of gene following small molecule perturbation
Measurement: gene expression by L1000 assay

Increased expression (329):
NFATC4, PSMD4, IARS2, NAB2, CMAS, WASHC4, HERC6, COLEC12, PAN2, XKR8, TARBP1, CDKN1B, HSD17B11, NTRK3, LYZL6, ABI3BP, MAS1, OR7C2, RFPL1S, BLNK, SLC24A2, DHDDS, SHROOM2, NFATC3, DIO3,
LCMT1, ORMDL2, HIRIP3, SLC35G2, CCT5, PRLR, PLEKHM1, TTC23, BACE2, GRHPR, SRCAP, RPL10L, THEMIS2, CD1A, PPP3CA, MAMLD1, CCN6, GULP1, NR1H2, TMPRSS4, ERC1, DDX54, IFFO1, NEMP1, OR1D2,
HPGD, CNR1, CDC20, OAS2, NVL, THBS4, CD1C, FXYD3, TAOK3, PI4KB, MIA3, MYOZ3, INPP5B, CCHCR1, OCA2, FST, AFF2, RHOBTB2, MTMR11, ADH5, CEP290, YBX2, IPO13, CACNA1D, BCAS1,
FAM110B, CNPY2, INHA, LYST, RBMS1, OLAH, SSTR3, PQBP1, UNG, DIRAS3, OR3A3, GDF5, OR2C1, CST3, NRSN2, FKBP6, IL9, CTSE, RBX1, CELF3, ING2, RYR3, CNIH4, MYL6B, NHERF4,
BANK1, FAM153A, OASL, A4GNT, PRIM1, PTH2R, PTPRN2, SHC3, EPHA4, INSL4, GPR88, MYG1, SMO, CCL18, NCAPG2, FGFBP1, ACSBG2, SLC45A2, TMPRSS6, CCNG2, GFM1, RAB11A, IFIT1, C2CD5, RAB3B,
SEMA6D, SSX7, IL9R, ANXA13, ENTREP2, CISH, STAT6, SLC68A1, PGM5, DYNC2LI1, ITGB1BP1, RNF185, PTK6, AKAP3, SCN2B, CDO1, DDX60, RAB3GAP1, SASH1, BRME1, RNF44, SNRPD2, ACOXL, DDO, MYCN,
TAAR2, GM2A, SEC14L5, TARBP2, CYP2C18, FAM76A, CMKLR1, ANO2, LOC155060, NUP155, TMBIM1, NPRL2, LDB1, NLRP3, RGS6, RGSL1, C1orf50, SLIT1, UBQLN2, HESX1, HEY2, CRNN, TAS2R1, CARMIL1, RUFY1,
TWIST1, SEMA4A, ATP2B3, ADAMTSL4, CEP57, ZCCHC4, SRGAP3, RPS4Y1, RNF128, HACD1, PPP1R9A, SLC5A4, C1orf105, SNX27, TGM3, CORO2A, AP3S2, RPS17, TINF2, GNA15, CCNB2, ALK, DIAPH1, SMARCC2, FLVCR2,
DMXL2, GPRIN2, PEX12, PIK3C2B, NUP37, JAM2, PRR13, KCNQ2, EGR3, MLLT10, CCIN, RANBP9, KLF8, SPINT3, ADCK2, PPP1R7, KIAA0319L, KLK12, CAPN9, SPINK2, TM4SF4, PKNOX1, KLHDC8A, USP18, RPL3,
GRK4, GDPD3, LIPT1, ANK3, LIN28A, PLA2G2D, RLBP1, KDM4A, CACNA1H, ING1, CPE, IL11RA, CCR4, SV2A, SFTPD, LGALS3, PRRG4, SNUPN, CARD14, SGF29, LSM7, RPL36, PDGFC, PPA2, NOCT,
PFDN4, THNSL1, OR12D2, MT1E, ATP2B1, PRPF18, SUPT3H, LMTK1, HOXC5, BCAS3, CSGALNACT1, RPL13P5, IFIT3, OAS1, MOB3B, ZMAT5, IL10RA, CYTL1, GINS1, GPC3, GNAL, RGS17, IRF5, TRIM66, RACGAP1,
PSD, EIF5B, SF3A3, HMGB2, CACNA1I, FNDC4, NAP1L2, UNC50, ABTB2, TMPRSS11D, CITED2, KIAA1614, HOPX, NABP2, MX1, HS3ST2, BCL2L14, STK16, GREB1, HABP4, STARD5, SYCP2, FGFR1, MOBP, FCER1A,
IFI44, IFIT5, TXNDC9, RPS14P3, PKDREJ, CRISP1, CD209, CALHM2, SH3BP1, ADAM20, PNMA8A, OSBPL8, ZNF589, SPAM1, NANOG, NTSR1, CCNP, SPX, HPF1, ESRP2, RREB1, CCDC30, ZNF385D, LUZP4, FRMD8,
HBD, ANKRD34C, S100A14, AVPI1

Decreased expression (346):
E2F2, DIPK1A, CYCS, APBB2, CASP7, ABHD6, SUPV3L1, DYNLT3, DDX42, EIF5, ZNF460, NOS3, PLEKHS1, TRMT9B, CDKL1, GBX2, SLC7A6, CDH12, ADRB1, GAPVD1, LPAL2, SEMA3D, DNAH6, PRDM16, IFNA8,
ZNF639, TAF2, SPSB1, PLAT, EPHB2, MYH15, SHQ1, ANKRD36BP2, PPP4R2, FOXD2, GABRA3, KLF12, NRG2, TBXA2R, MAP3K20, ADAM12, ZBBX, PGGHG, PFKFB2, GIPC2, ITGA1, PBOV1, FADS1, CYP2J2, NR2C2,
CHRND, SMURF2, DVL3, P2RX3, LZTFL1, MTAP, DNAI1, ANKMY1, MSTN, CACNG5, PAEP, SAGE1, ZNF415, ADAMTS20, DAAM2, DNASE1L3, B4GALT3, ZC2HC1C, ZNF257, KDM3B, FGF8, COQ4, MELTF, IQCH, C1orf159,
MORF4L2, EPB41, GCM2, POU2F3, MSRB1, BMPR1B, LHFPL6, PHF14, NAA40, NRAP, PPP4R3B, PLAAT2, KPNA3, SSTR5, PRDM9, ZNF134, PTGES, FCN2, PROCR, MROH9, KIF2A, ZNF23, GTF2A1, HSPG2, ETNPPL,
GTPBP10, DHRS3, ZNF234, PIERCE1, SCARF1, TUBA4B, SSUH2, SLC22A4, BBOF1, POLDIP2, VOPP1, LRRC59, SPEF1, JTB, COL5A1, TRA2A, GAS2, ADGB, FLT1, RBL1, LMAN1L, AP5M1, SCN9A, SPOP, TGM2,
MINAR1, HSPA12A, SDS, TMEM132A, SYNCRIP, NMUR1, SLC22A5, LAG3, PYY, DDX6, IKBKG, CD160, AMOT, PACRG, CD300A, SIX3, EIF3E, TPPP3, GALNT10, DNAI2, LLPH, INPP5J, KDM1A, NEUROG2, RNF19A,
NUP160, SLC52A1, COX8A, OTUD7B, DUSP10, TAF7, EXOSC1, TSPAN15, SLC19A4P, ASPA, OR7E14P, GDF15, PDHA1, JHY, CPAP, RPS6KB1, RALGPS2, SPAG8, CEPT1, VPS13B, SREK1, NOL10, P2RY10, CYP2F1, FAT4,
RCAN1, VHL, AMPH, SRSF3, MDM2, SLC5A12, GTF2F2, PHTF1, AFF3, CD7, CYP2A6, H2BC14, ROR2, PPP6C, SHOX, MAPRE1, AK1, RPGR, SYTL2, ANKRD40CL, TPH1, HOXD12, CTAG2, STAU1, CPB1,
IQCB1, ENDOG, MSI1, SORBS2, CDH2, HTR5A, ELOVL5, TRAK1, ZNF157, CCNO, ZMYND10, GPR39, NPHS1, ZDHHC6, CLGN, H3-3B, TOX3, ITGB4, MAP4K5, PTGDR, SNHG3, LRP12, UQCRFS1, ENPEP, STAMBPL1,
KCNE4, MEP1B, CCDC144A, H1-4, IFT54, UBIAD1, PCDH7, CASS4, TCP11L1, PLIN4, B3GALT2, DGKE, MARCKSL1, PARK7, NOX4, IFNA6, SLC1A7, CCL21, LRRC37A4P, SIDT1, LDLRAD4, TUBB2A, OR2B2, STX18, CLTCL1,
IFNA5, OGDH, RRAD, TMC5, H2AC13, CAVIN2, VPS41, PANK3, MYH13, SFRP5, NOTCH1, TIE1, SRGN, ASCL2, DGKI, NEK9, PPIF, THRA, SOX14, UNC93A, SOX18, FADS3, SAP30L-AS1, RARRES1, TLR6,
REG1B, IL11, ULBP1, TMEM212, THUMPD2, TEX28, PPP4R3A, ACSL5, YWHAH, SAR1A, FAM193B, ACKR4, APEX2, PSMD12, EFHC1, NGFR, KBTBD2, ZNF675, ABHD5, SPANXD, SH3GLB2, YWHAZ, ATP7A, TBC1D22B, CD8A,
ALCAM, CLXN, MED13, IFNA2, DNAAF11, FOXA2, PHAF1, PBLD, ZNF266, MUC7, RMDN3, CXCL8, GIMAP6, ST8SIA2, PDE6C, CTSB, DUSP22, LINC03124, MAGEB3, IL32, PELO, PPP1R10, REG1A, DGKZ, ZNF442,
TMEM156, RWDD3, DMRT1, MGAT5, CHD1, EHMT1, ST3GAL6, TRAF5, PTPRG, SLC28A3, RGS1, TBX6, SLC25A14, ZNF586, TRA2B, KCNB2, SBSPON, ATP11A, PFKFB4, EOGT, FOXD3
